Gene set: BRD-K78599730_manumycin A_H1299_6.0_h_9.07999992371_um
Species: Homo sapiens
Database: Harmonizome dataset LINCS L1000 CMAP Signatures of Differentially Expressed Genes for Small Molecules
Set type: small molecule perturbation
Association: gene-small molecule associations by differential expression of gene following small molecule perturbation
Measurement: gene expression by L1000 assay

Increased expression (77):
- 1060P11.3
- ADM (adrenomedullin)
- AKR1C1 (aldo-keto reductase family 1 member C1)
- ANKRD11 (ankyrin repeat domain 11)
- AOPEP (aminopeptidase O (putative))
- ARID4B (AT-rich interaction domain 4B)
- ATF3 (activating transcription factor 3)
- ATP11B (ATPase phospholipid transporting 11B (putative))
- BAG3 (BAG cochaperone 3)
- BCL11A (BCL11 transcription factor A)
- BCL6 (BCL6 transcription repressor)
- BPHL (biphenyl hydrolase like)
- CA2 (carbonic anhydrase 2)
- CADM1 (cell adhesion molecule 1)
- CEMIP (cell migration inducing hyaluronidase 1)
- CEP15 (centrosomal protein 15)
- CHAC1 (ChaC glutathione specific gamma-glutamylcyclotransferase 1)
- CHI3L1 (chitinase 3 like 1)
- DDIT3 (DNA damage inducible transcript 3)
- DMTF1 (cyclin D binding myb like transcription factor 1)
- DNAJB1 (DnaJ heat shock protein family (Hsp40) member B1)
- DNAJB2 (DnaJ heat shock protein family (Hsp40) member B2)
- DNAJB9 (DnaJ heat shock protein family (Hsp40) member B9)
- DSP (desmoplakin)
- FMOD (fibromodulin)
- FOXF2 (forkhead box F2)
- FRZB (frizzled related protein)
- GADD45B (growth arrest and DNA damage inducible beta)
- GAS6 (growth arrest specific 6)
- GLUL (glutamate-ammonia ligase)
- GOLGA4 (golgin A4)
- GREM1 (gremlin 1, DAN family BMP antagonist)
- GULP1 (GULP PTB domain containing engulfment adaptor 1)
- HDAC6 (histone deacetylase 6)
- HLA-DQA1 (major histocompatibility complex, class II, DQ alpha 1)
- HMOX1 (heme oxygenase 1)
- HSPA1A (heat shock protein family A (Hsp70) member 1A)
- HSPA6 (heat shock protein family A (Hsp70) member 6)
- HSPH1 (heat shock protein family H (Hsp110) member 1)
- IER5 (immediate early response 5)
- LTBP1 (latent transforming growth factor beta binding protein 1)
- MAP7 (microtubule associated protein 7)
- MOXD1 (monooxygenase DBH like 1)
- NDNF (neuron derived neurotrophic factor)
- NEDD9 (neural precursor cell expressed, developmentally down-regulated 9)
- NR4A2 (nuclear receptor subfamily 4 group A member 2)
- NRCAM (neuronal cell adhesion molecule)
- NRIP1 (nuclear receptor interacting protein 1)
- PELI1 (pellino E3 ubiquitin protein ligase 1)
- PPP1R15A (protein phosphatase 1 regulatory subunit 15A)
- PPP2R5E (protein phosphatase 2 regulatory subunit B'epsilon)
- REG3A (regenerating family member 3 alpha)
- S100A8 (S100 calcium binding protein A8)
- SCGB2A1 (secretoglobin family 2A member 1)
- SFTPA2 (surfactant protein A2)
- SFTPB (surfactant protein B)
- SLC12A2 (solute carrier family 12 member 2)
- SLC25A14 (solute carrier family 25 member 14)
- SLC30A1 (solute carrier family 30 member 1)
- SLC38A2 (solute carrier family 38 member 2)
- SLC7A11 (solute carrier family 7 member 11)
- SNX7 (sorting nexin 7)
- SPON1 (spondin 1)
- SPON2 (spondin 2)
- SST (somatostatin)
- SULF1 (sulfatase 1)
- TFAP2A (transcription factor AP-2 alpha)
- TGFBI (transforming growth factor beta induced)
- TKT (transketolase)
- TNPO1 (transportin 1)
- TXNL4B (thioredoxin like 4B)
- WNT5A (Wnt family member 5A)
- XBP1 (X-box binding protein 1)
- YBX3 (Y-box binding protein 3)
- ZMIZ1 (zinc finger MIZ-type containing 1)
- ZNF331 (zinc finger protein 331)
- ZNF394 (zinc finger protein 394)

Decreased expression (69):
- CTSC (cathepsin C)
- LGALS3 (galectin 3)
- CCNA2 (cyclin A2)
- SRPX (sushi repeat containing protein X-linked)
- ELK3 (ETS transcription factor ELK3)
- PLAAT3 (phospholipase A and acyltransferase 3)
- CAPG (capping actin protein, gelsolin like)
- DIPK1A (divergent protein kinase domain 1A)
- MXRA7 (matrix remodeling associated 7)
- ARHGDIB (Rho GDP dissociation inhibitor beta)
- BID (BH3 interacting domain death agonist)
- ATP6V1D (ATPase H+ transporting V1 subunit D)
- ARL6IP1 (ARL6 interacting reticulophagy regulator 1)
- QDPR (quinoid dihydropteridine reductase)
- CAST (calpastatin)
- RPS6KA1 (ribosomal protein S6 kinase A1)
- CRYBG1 (crystallin beta-gamma domain containing 1)
- KRT7 (keratin 7)
- SLC27A2 (solute carrier family 27 member 2)
- NPY1R (neuropeptide Y receptor Y1)
- PLAC8 (placenta associated 8)
- LDHB (lactate dehydrogenase B)
- GPD1L (glycerol-3-phosphate dehydrogenase 1 like)
- BIRC3 (baculoviral IAP repeat containing 3)
- MRPS30 (mitochondrial ribosomal protein S30)
- AK4 (adenylate kinase 4)
- XPNPEP1 (X-prolyl aminopeptidase 1)
- GRB14 (growth factor receptor bound protein 14)
- SEPTIN6 (septin 6)
- NFIB (nuclear factor I B)
- TP53 (tumor protein p53)
- MAGEA3 (MAGE family member A3)
- IFI16 (interferon gamma inducible protein 16)
- RARRES1 (retinoic acid receptor responder 1)
- NIBAN1 (niban apoptosis regulator 1)
- IGFBP7 (insulin like growth factor binding protein 7)
- ANPEP (alanyl aminopeptidase, membrane)
- MTERF3 (mitochondrial transcription termination factor 3)
- IL6ST (interleukin 6 cytokine family signal transducer)
- BST2 (bone marrow stromal cell antigen 2)
- MSMO1 (methylsterol monooxygenase 1)
- IL27RA (interleukin 27 receptor subunit alpha)
- RCN1 (reticulocalbin 1)
- CCNF (cyclin F)
- GSDME (gasdermin E)
- NR2F2 (nuclear receptor subfamily 2 group F member 2)
- MATN2 (matrilin 2)
- BASP1 (brain abundant membrane attached signal protein 1)
- CENPA (centromere protein A)
- RPS11 (ribosomal protein S11)
- IGFBP4 (insulin like growth factor binding protein 4)
- GLS (glutaminase)
- NSDHL (NAD(P) dependent 3-beta-hydroxysteroid dehydrogenase NSDHL)
- ACSL1 (acyl-CoA synthetase long chain family member 1)
- ADD3 (adducin 3)
- PLK1 (polo like kinase 1)
- SDC4 (syndecan 4)
- SFRP1 (secreted frizzled related protein 1)
- RRS1 (regulator of ribosome synthesis 1)
- PNMA1 (PNMA family member 1)
- L1CAM (L1 cell adhesion molecule)
- TGFB1I1 (transforming growth factor beta 1 induced transcript 1)
- MAGEA6 (MAGE family member A6)
- PHLDA1 (pleckstrin homology like domain family A member 1)
- MARCKS (myristoylated alanine rich protein kinase C substrate)
- RRP8 (ribosomal RNA processing 8)
- ARL6IP5 (ARF like GTPase 6 interacting protein 5)
- MGAT2 (alpha-1,6-mannosyl-glycoprotein 2-beta-N-acetylglucosaminyltransferase)
- MAGEA12 (MAGE family member A12)
